anthraquinone
Homo sapiens, Harmonizome dataset LINCS L1000 CMAP Chemical Perturbation Consensus Signatures

Set type: small molecule perturbation
Association: gene-small molecule associations by differential expression of gene following small molecule perturbation
Measurement: gene expression by L1000 assay

Increased expression (243):
FAM20B, TIMELESS, SMARCAL1, MTOR, HOMER2, KCND1, PSIP1, MS4A2, GALC, ECPAS, TMEM109, COG4, PRPH2, CEP162, PDS5A, DCAF1, GYG2, COL5A2, UTS2, ATIC, IDO1, DGCR5, ARFGAP2, EPRS1, ULK4,
GFRA3, H3-4, TAPBP, MPHOSPH9, SAA3P, GSTM5, CSF2RB, APPBP2, EI24, HRC, MAP4K4, MYO3A, NPVF, PPM1H, MPIG6B, LDOC1, MATN3, ZNF236, GLRA3, SERPINH1, PDLIM1, CLN6, NEO1, DRICH1, TAS2R16,
HTT, S1PR2, INTS9, NCR1, PLXND1, DRD4, AOAH, OLFML3, ZNF532, RLN2, PSMB10, SGSH, NIBAN1, TRAFD1, GCM2, PDE12, AVEN, SLC68A1, OGN, HSPA12A, GNAT1, BCAS3, TUBB1, PSMD4, FAF1,
MYO1F, FASLG, SRGAP3, ADGRE3, MORC1, CTNNBL1, ARAF, PPBP, WWC3, POLA1, SVIL, POU6F1, TNFSF12, PRF1, TCEA2, TLR8, RBMY2FP, GZMB, OR2F2, GREB1, R3HDM1, PRRC2C, TAP2, NQO2, GCN1,
STX6, GZMH, PF4, XRCC6, ADGRV1, ACTN3, RUVBL1, EML3, GOLGA3, XYLT2, GFI1B, OR11A1, TEAD4, CLCA3P, RPS6KC1, POLR3C, CNDP2, IQGAP1, CROCC, MAD1L1, KCNMB3, FAM50A, MAML3, FBXW4, GOLGA1,
LTA4H, PDZRN4, SEC14L5, PDZD7, CLTB, SNAPC5, TRHR, PTPN18, MGAT5, NKG7, SOX17, MAP4, COX15, RUSC1, TRPV5, TIMCC, TXK, PITRM1, TECPR2, LILRB2, MSRB2, ZNF157, SAE1, CLSTN2, TDRKH,
THSD4, RBM10, RBM19, MTHFD1, BIN1, MYOF, ITGB1BP2, GHSR, COPZ1, VOPP1, PARP1, FCGR3B, PPL, PCYT1B, EPHX3, NSD2, EHMT2, RRP8, ZNF780B, OSBPL10, CALCB, TBXT, GOSR2, ARMH3, UPF3B,
PAPOLB, CACNA1S, PRY, IL9, ENO1, SLC48A1, TSR2, P2RY14, AGPAT1, NECTIN1, GZMA, SLC44A4, PARK7, ANKRD36BP2, MAL, PPEF1, STRA6, DNAJC13, PDZK1IP1, SV2C, TOR3A, PSMC5, PLEKHA5, AMPD1, TRAF2,
SP110, CALCR, SEMA4C, GABRG3, SP140, BABAM2, ROS1, EPM2A, NTN1, HSPB8, MIA2, NCDN, ANAPC13, GALNT10, CCDC88C, SCN2B, ANO2, SETD3, CDC42BPB, OGFOD3, DBN1, PTPN1, ARHGAP19, TAPBPL, PAIP2B,
KL, ANP32E, SCLY, IFNA8, CHEK2, MLPH, MEOX2, KLRF1, MYL5, JAG2, COPS7B, CDH6, IGFBP6, CYB5R1, FSHR, PRRC2B, CD96, TNFRSF25

Decreased expression (218):
GLOD4, SAV1, MTF2, CRLF3, PDP1, RAB8B, MXI1, TMEM50B, BAALC, ZBTB35, SMNDC1, POLR1D, RALGDS, CLDN7, SAP30, CLDND1, FZD6, STAG3, NDUFV2, ITGA2, TFAM, CFAP20, CORO1C, CALU, RAB31,
EIF1B, KLF9, LINC00115, UTP6, MYC, ERO1A, LRRC1, ZNF44, RNF19A, ZC2HC1A, SCAMP1, SEC24B, ODF1, OAT, TMEM248, TSPAN5, USP14, IKZF5, TFB1M, NAA15, CIAO2B, ANKRD12, ZNF324, CNIH1, MUC2,
MYCBP, RSRC1, KCNK1, ZNF136, USP16, AKIRIN1, MTMR6, SNAPC1, DHRS2, DCAF13, NAPG, FASTKD3, MRPS28, SMAD5, BET1L, DOCK3, GMNN, CREBZF, NDUFC1, SS18, NSUN6, ETHE1, LAMTOR5, CHMP1B, MAPK8IP3,
ADAM17, FRMD4A, TFB2M, SF3B5, ADAM9, FYN, NRN1, RIOK3, SPTSSA, FGB, USP36, GUSBP3, FGA, ENY2, ANG, MT3, ADORA2B, ALDH1L1, LRRC37A3, POLR2J4, RNF139, NPIPB3, AFF4, PSMG2, EMC8,
GTPBP8, MAP3K2, POU3F2, ZNF277, NEAT1, HHEX, CHP1, FCER2, TXNRD1, TNFAIP8, CENPBD2P, LYRM2, HPS5, PDCD10, CLUHP3, SASH3, H2AC25, POM121L9P, ZIM2, RBM7, TWSG1, TRIM31, PROX1, ATP1B1, MBTD1,
RAD21, CD58, GOLIM4, UBE2H, GTF2H3, ITPR1, MOB4, SMARCD2, MARCHF6, BCL6, MAD2L1BP, MDM2, NCOA3, CEP76, F5, EFNA3, MPC2, MTCL2, ETV5, NIP7, DCP1A, PSG4, SNRPN, DEDD, AGPAT5,
DCK, AP1AR, CAMK2N1, HSD17B2, SMURF2, PLEKHA1, BCAP29, ABTB2, ASIC4, RIN3, NDRG2, SPEG, YY1, HIRA, ZNF3, ZNF281, AUH, SHC3, RNF138, CGRRF1, DDT, GIT2, GMCL1, IQSEC2, ATP1B2,
MIS18A, SEC23A, MPC1, VAPA, FLCN, LRRC40, CCNG2, PHC3, TACR2, CD52, SLC17A5, KATNIP, UTP3, TMEM45A, EXT1, SNORA21, BRD2, COL4A3, GEMIN8, YJU2B, CHIC2, WASL, SDHB, OSMR, ZNF430,
CPOX, GABRB1, MAGEH1, GOLGA8A, DDX39A, GINS4, TRMT11, NPC1, ARL1, PMS2P3, SMAD4, CEPT1, UGP2, RASA2, BMX, MAOA, CKS2, WSB1
